Set: NCF4
Species: Homo sapiens
Database: Harmonizome dataset LINCS L1000 CMAP CRISPR Knockout Consensus Signatures
Description: neutrophil cytosolic factor 4, 40kDa. The protein encoded by this gene is a cytosolic regulatory component of the superoxide-producing phagocyte NADPH-oxidase, a multicomponent enzyme system important for host defense. This protein is preferentially expressed in cells of myeloid lineage. It interacts primarily with neutrophil cytosolic factor 2 (NCF2/p67-phox) to form a complex with neutrophil cytosolic factor 1 (NCF1/p47-phox), which further interacts with the small G protein RAC1 and translocates to the membrane upon cell stimulation. This complex then activates flavocytochrome b, the membrane-integrated catalytic core of the enzyme system. The PX domain of this protein can bind phospholipid products of the PI(3) kinase, which suggests its role in PI(3) kinase-mediated signaling events. The phosphorylation of this protein was found to negatively regulate the enzyme activity. Alternatively spliced transcript variants encoding distinct isoforms have been observed. [provided by RefSeq, Jul 2008] (NCBI Entrez Gene Database, 4689)
Link: https://ncbi.nlm.nih.gov/gene/4689
Set type: gene perturbation
Association: gene-gene associations by differential expression of gene A following perturbation of gene B
Measurement: gene expression by L1000 assay

Increased expression (250):
STK10, RPS4Y1, CXCL14, CXCL12, WASHC4, PBX3, SCUBE2, SCGB2A2, SLC39A8, PLXNC1, NVL, SCGB1D2, ASPN, MEF2C, IKZF1, DEGS1, TYRP1, BCHE, LOXL1, ARG1, AQP9, GREM1, FRZB, OLFM1, TMSB15A,
IFIT1, SORL1, PCK1, ITGA4, ANXA6, PRPF4, CDK14, IMPA2, CLDN8, SLC1A1, SDC1, CALML5, FCN1, ENPP4, S100A7, CD36, IGF1, UGT2B17, THY1, TARDBP, ACAT1, TDO2, UNG, PDLIM3, KDM5D,
COL10A1, CYBRD1, GRAMD1C, RPA3, CEP15, TMEM45A, BHLHE41, SPARC, FABP7, PRKACB, GATM, LAMP5, EIF1AY, PPP3CA, GPM6B, CXADR, NFKBIE, MARCKS, TSPYL5, MTARC1, ASRGL1, HAL, PDE4B, KRT7, FASN,
CEL, WIPF1, GUCY1A1, IMPDH2, THBS1, AEBP1, CLEC11A, PSD3, PTGER2, RAD23B, TSPAN12, MYBL1, ARHGAP29, UGT2B15, HSDL2, PDCD4, C1QTNF3, RARRES2, CPS1, PIP, PADI2, CBR3, PSRC1, HMGN5, CD302,
RNASEH2A, MFAP3L, CD93, TMPRSS4, EPYC, ECI2, RMI1, NQO2, CXCR4, NUAK1, QKI, ANKS1B, INSIG1, COL11A1, GCA, AHCY, CEP70, ECPAS, DCXR, HMGB3, ALDH8A1, EDF1, CADPS2, PRR5L, VCAN,
ADK, HERC5, AKR1B1, RXRA, TMEM38B, MAP7, PRKDC, DDX11, CDC7, BIRC5, RAPSN, COL18A1, ADGRA3, MYRIP, ENPEP, SPARCL1, H2AZ2, SPA17, SLC4A4, HMGA1, ZNF204P, IDH2, GAL, FGR, CARD8,
EEF1D, SLC44A4, SLC6A1, RPS25, FMO1, SET, DEFB1, LTF, SLC2A4RG, IARS2, GPSM2, MRPS2, CYP4F3, ACSM3, RLIG1, NSMF, HSD11B1, THBS2, NFIB, BPHL, ANOS1, GGH, SOSTDC1, RNF130, DOK5,
MYCL, ST3GAL6, STEAP1, BBOX1, LRRC15, MAP2K6, IFRD2, EFHD1, BLNK, COPS7A, DHTKD1, KLK6, PSIP1, APPL1, TAPBP, OLFM4, C1orf115, THEMIS2, HPF1, FGGY, ENPP1, AOX1, PAK1, SERPINF1, C5AR1,
ANGPTL2, GOLGA8H, DSG1, PLCG2, PLA2G2A, ITM2C, HMGB1, BMP6, CFHR5, DPYD, MAPKAP1, RARRES1, INSM1, FKTN, LEFTY1, ATP5MC2, FCGR3B, PLN, F2R, TRMT112, KIF20A, ADH1C, SFRP4, GGCT, TRMT5,
CLCA1, DHFR, GINS1, NT5DC2, FBXO28, TXN, HCRTR1, S100A2, GBA3, ERG, ZW10, NOX4, CYP39A1, CST6, COL3A1, KCNS3, POLR2L, MYO1F, ANG, AFM, FBP1, BRD3, PDGFRL, MIA3, MLF1

Decreased expression (248):
TM4SF1, XIC, LGALS3BP, HSPA1A, STC2, GDF15, BEX1, PTGS2, ASNS, CCL20, TRIB3, IKBKE, DNAJA3, FGG, CHAC1, BIK, TGFBI, HMOX1, CHP1, GPRC5A, CDKN1A, MAGEA3, JAG1, SOCS1, AKR1B10,
CXCL13, GCNT3, GPX2, ATF3, NUPR1, SLC7A5, CEMIP, C1S, EGR1, DKK1, CEACAM6, FGA, CITED2, PMAIP1, CTSB, BST2, TSC22D1, TSPAN8, C1QA, AKR1C2, SLC2A1, DYNLL1, CXCL8, GABRP, KRT18,
AKR1C3, IDO1, SLC6A14, AIM2, ADM, CEBPB, TNFSF10, EPS8, C3, IGFBP2, C1QB, APOH, PLPP3, MXI1, MRPS30, PDE8B, PMP22, AVPI1, CD55, TRIM22, FRS2, ALB, MXRA7, DUSP5, CHI3L1,
WARS1, APOB, CD9, AKR1C1, HSPH1, BAG3, AFP, SULT1C2, LHFPL2, DUOX2, HSPB1, S100A10, VEGFA, KIF5B, GADD45A, PPP2CB, DEPP1, TFRC, SPATA20, RHOBTB3, BAMBI, TESC, PFKFB3, AMIGO2, P3H2,
GLRX, MMP2, PENK, KCNK3, BTG1, FOXO1, RNF128, SLC30A1, MICAL2, F3, CIDEC, DDIT3, APOA1, PNMA1, PPP1R15A, SERPINB1, ATP9A, CD74, RBPMS, EPHX1, TFPI, DYNC1LI2, PHACTR2, NDFIP1, STAM,
VGLL4, MVP, HSPB8, PRKAR2B, STAT6, MYC, PTP4A1, TIMM22, DCBLD2, GPNMB, SLC2A3, SLC35G2, HK2, CHGB, PHLDA1, MYOF, SMOX, AGT, NPY, H1-0, AKAP8L, MAGED1, ZBTB16, ALDH1A1, FXYD2,
FN1, EOLA1, GATA6, GSN, PHLDA3, OSBPL9, TGIF1, IL6, IL1R2, TIMP1, FADS3, KIF2C, RRAGC, SERPING1, ABHD4, DDIT4, TIPARP, EOLA2, JMJD6, CD58, LMNA, LIF, LBH, NMB, TPM4,
MOCOS, CREB3L2, LYZ, PPP1R3C, FGFR1, SLC67A1, DOCK9, PAM, DLX5, E2F2, ADI1, NPTN, GAREM1, P4HA2, TGM2, ANXA4, ITGAV, GBP2, RGS4, NIT1, JUNB, CADM1, NPY1R, MDM2, PCGF1,
CXCL11, GABRE, CTSH, CFB, RGS13, CD44, SP140L, ITGA7, PELO, ABCC3, LYPD1, LAMC1, NDRG1, PLK1, SOBP, MT1X, MAGEA12, MLLT11, DSTN, NEFM, AMDHD2, SPRR3, EXT1, BTBD3, MARCHF6,
FHL2, HIRA, CHMP4A, HOXB2, EEF1A2, RIT1, NAB2, CHIC2, NIBAN1, NRG1, VSIG4, UBB, FGB, ZNF512B, CNOT4, CD3D, MBNL2, NEU1, PGGHG, CEBPG, TARS1, PLEKHF1, SLC38A1
